Organism: Homo sapiens
Source: CM4AI KOLF21J CRISPRi Gene Perturbation Atlas, Harmonizome

Up-regulated genes (237):
ACAP1, ADAD2, ADAMTS15, ADAP1, AK3, ANKK1, ANKRD63, APOBEC3A, APOBEC3H, ARG1, ARHGAP15, ARIH2, ARL14EPL, ARSF, ASGR1, ATP13A4, B4GALNT1, BCKDK, BDKRB2, C10orf90, C16orf78, C16orf95, C1QL2, C1S, C3orf80,
CA6, CAB39, CACNG1, CANX, CBLN2, CCER2, CD14, CD8A, CDH10, CDHR5, CDK5R2, CEACAM8, CERKL, CFAP206, CFHR3, CHRNA1, CHRNA7, CIBAR2, CIMAP1A, CIMAP1B, CLDN5, CLEC1A, CNGB1, CPA2, CRYAB,
CTTNBP2, CTXND1, CXCL12, CXCL2, CXCR6, CYP2J2, CYP4F12, DAO, DIRAS3, DMTN, DOK7, DPY19L4, DQX1, EFCAB3, EIF4E1B, EOMES, EPHA8, ERP44, EXOC3L1, EZHIP, F2, F2RL3, FABP1, FAM209B, FAM9B,
FBXL8, FGF3, FNDC9, FNIP1, FOXD1, FOXS1, FRMPD2, GATB, GCNT3, GDF6, GH2, GHRHR, GNG3, GPR75, GPR83, GPRC5A, GRIK4, GSTT2B, H3-5, HEATR9, HES3, HGSNAT, HHLA2, HKDC1, HLA-DQB1,
HLF, HMGB3, HMGCS2, HNF1A, HSD3B2, HSPA8, HYAL4, IL1B, IRAG2, JUN, KCNA5, KCNC2, KCNH4, KCNK3, KCNK4, KIF13A, KIF19, KLK7, LHX2, LHX3, LIX1, LOC122526780, LRRC25, LSG1, LSM2,
LY96, LYPD2, MAD2L2, MAGEB17, MAGEB3, MIA, MROH5, MSMP, MT1F, MUSTN1, MYO16, NAA11, NAE1, NLRP9, NME8, NOX1, NPNT, NR1I2, NR5A1, NTMT2, OOSP1, OR56A1, OR56A3, OSBPL5, P2RY11,
PADI4, PAGR1, PAPOLB, PAX3, PAX7, PBOV1, PCDHB11, PEX11A, PFKFB1, PHF6, PIP4K2A, PLA2G4D, PLA2G4E, PMCH, POF1B, POU3F2, PPP1R21, PRAP1, PRB4, PROCA1, PROX1, PROZ, PRPS1, PRRT4, PRSS21,
PSMC6, PTGDR2, PTGIR, PTPN20, PTPN22, QNG1, RAX2, REC114, RHAG, RHCG, RIIAD1, RORC, RPL10, RPL10A, RPP40, SAG, SBSPON, SCYL1, SDR39U1, SERPINB5, SERPINB8, SETD6, SH2D1B, SIRPB1, SIX6,
SLC16A7, SLC17A6, SLC17A7, SLC43A2, SLC46A3, SLC49A3, SLC6A3, SLC7A3, SNPH, SOCS1, SPINK4, SPIRE1, SPTBN5, SRARP, SRRM5, STMN4, STPG3, TACR1, TAS2R13, TGOLN2, THADA, THTPA, TMPPE, TOB2, TPM2,
TRIM31, TRPV5, TTC16, TTLL13, UBE2U, USO1, VCX3B, VLDLR, VPS13B, ZC2HC1B, ZDHHC5, ZNF347

Silenced gene: SLC10A4
